Gene set: LJP006 A375 24H-geldanamycin-0.04
Species: Homo sapiens
Database: Enrichr library LINCS L1000 Chem Pert
Set type: genes differentially expressed after treatment with a drug or compound
Resource: https://clue.io/

Up-regulated or higher (60):
- ABAT (4-aminobutyrate aminotransferase)
- ACTA2 (actin alpha 2, smooth muscle)
- ASS1 (argininosuccinate synthase 1)
- BAX (BCL2 associated X, apoptosis regulator)
- BTG2 (BTG anti-proliferation factor 2)
- CCND2 (cyclin D2)
- CCNG1 (cyclin G1)
- CDKN1A (cyclin dependent kinase inhibitor 1A)
- CPE (carboxypeptidase E)
- CRYAB (crystallin alpha B)
- CSTA (cystatin A)
- DCN (decorin)
- DDB2 (damage specific DNA binding protein 2)
- DLK1 (delta like non-canonical Notch ligand 1)
- DNAJB6 (DnaJ heat shock protein family (Hsp40) member B6)
- DNAJC7 (DnaJ heat shock protein family (Hsp40) member C7)
- EFEMP1 (EGF-like fibulin extracellular matrix protein 1)
- FAS (Fas cell surface death receptor)
- FNBP1 (formin binding protein 1)
- GDF15 (growth differentiation factor 15)
- GDPD5 (glycerophosphodiester phosphodiesterase domain containing 5)
- GJA1 (gap junction protein alpha 1)
- GSDME (gasdermin E)
- H1-2 (H1.2 linker histone, cluster member)
- H2AC6 (H2A clustered histone 6)
- H2BC12 (H2B clustered histone 12)
- HSPA1A (heat shock protein family A (Hsp70) member 1A)
- HSPB1 (heat shock protein family B (small) member 1)
- IER5 (immediate early response 5)
- IL32 (interleukin 32)
- KAZN (kazrin, periplakin interacting protein)
- KRT19 (keratin 19)
- KRT23 (keratin 23)
- MAOA (monoamine oxidase A)
- MDM2 (MDM2 proto-oncogene)
- MYBPC1 (myosin binding protein C1)
- P3H2 (prolyl 3-hydroxylase 2)
- PBX3 (PBX homeobox 3)
- PRUNE2 (prune homolog 2 with BCH domain)
- PTGER4 (prostaglandin E receptor 4)
- PTGIS (prostaglandin I2 synthase)
- PTPRN2 (protein tyrosine phosphatase receptor type N2)
- RGS2 (regulator of G protein signaling 2)
- RHOB (ras homolog family member B)
- RPS27L (ribosomal protein S27 like)
- S100A8 (S100 calcium binding protein A8)
- S100A9 (S100 calcium binding protein A9)
- SESN1 (sestrin 1)
- SLC39A6 (solute carrier family 39 member 6)
- SLPI (secretory leukocyte peptidase inhibitor)
- SNX6 (sorting nexin 6)
- SPATA20 (spermatogenesis associated 20)
- TCEA2 (transcription elongation factor A2)
- TIGAR (TP53 induced glycolysis regulatory phosphatase)
- TMT1A (thiol methyltransferase 1A)
- TOB1 (transducer of ERBB2, 1)
- TP53 (tumor protein p53)
- TRIM22 (tripartite motif containing 22)
- YWHAE (tyrosine 3-monooxygenase/tryptophan 5-monooxygenase activation protein epsilon)
- ZMAT3 (zinc finger matrin-type 3)

Down-regulated or lower (104):
ADD3 ADGRF5 AKR1C1 ALDH1A3 ANO1 ASPH ATP2B1 C1QTNF3 CADM1 CCL21 CCN1 CCNE2 CD24 CD55 CD74 CDC6 CDH19 CEMIP2 COL15A1 COL18A1 COL6A1 COL6A2 COL9A3 CPS1 CSGALNACT1
CXCR4 CYP1B1 DCBLD2 DUSP4 DUSP6 EDNRB EFNB2 ELK3 ERBB3 FGF13 FOSL1 FUT8 FZD7 GAS7 GNG11 H1-0 HLA-DMA HLA-DPA1 HLA-DPB1 HLA-DQB1 HLA-DRA HLA-DRB1 IER3 IGFBP3 IGFBP5
IGHD INHBA ITGA6 KDM3A KHDRBS3 L1CAM LEF1 LGR4 LIF LRRC15 MAP1B MARCKSL1 MIA NDRG1 NECTIN3 NPTX1 NR3C1 NRG1 NRP1 OSBPL10 PDE2A PFKFB3 PHLDA1 PLAT PLAU
PLP1 PMP22 PPARG REG3A S100B SLC20A1 SMAD1 SNAP25 SPARCL1 SPRY2 SPRY4 STC1 STK32B STX1A SYNM TFPI2 TGFBR2 THBD TIMP3 TIPARP TM4SF1 TMEM158 TNC TNFRSF21 TRIB2
TSC22D1 TSPAN4 WWTR1 ZFP36L1
